Organism: Mus musculus
Source: Enrichr library HDSigDB Mouse 2021
Set type: gene signatures collected for Huntington's disease research
Resource: https://www.hdinhd.org/

Genes (154):
Actl7a, Adam2, Afp, Agbl1, Akr1b7, Alg9, Alkbh8, Amtn, Ank1, Ano1, Aplnr, Apob, Aqp1, Atp1b4, Atp6v0d2, Bche, Bdkrb1, Becn2, Bhmt2, Blm, Bmp7, Brinp3, C1ql1, Camk1g, Carmil3,
Cdh11, Cdk5r2, Cel, Cep70, Ces5a, Chrna2, Chrnb3, Chst3, Ciart, Cimap2, Cimip2c, Cisd2, Cldn25, Cr2, Dennd2c, Dlk2, Dmrt1, Dnajb8, Elapor1, Elfn2, Ereg, Espnl, Fam13c, Fezf1, Fhl2,
Fyb2, Fzd8, Gabra3, Gdpgp1, Gli2, Gphb5, Gsc2, Gsg1l, Guk1, Gypa, H2bw2, Hoxc13, Hoxd9, Hs3st1, Htr5a, Ifnl2, Il1rapl2, Il22, Irs4, Jhy, Kcnj9, Kcnk15, Klrc1, Krt76, Lad1,
Ldlrad1, Lhcgr, Lmx1a, Lrit1, Masp1, Mbd3l1, Mcc, Mroh2b, Msi2, Mycn, Myrf, N4bp3, Ncapd2, Neurog3, Nmur2, Nprl3, Nqo1, Nrg3, Nxnl1, Otc, Pfn3, Pknox2, Prdm14, Prm3, Prokr2,
Prrg3, Prss3l, Psme2, Ptprf, Ptprk, Ranbp10, Rbm41, Rsph1, Rtkn, Scnn1g, Scrt2, Sctr, Sdhd, Sdr42e1, Sema6d, Serpine1, Slc19a3, Slc22a6, Slc35g1, Slc6a5, Slc8a3, Sox3, Spink5, Spred3, Sprr3,
Spry1, Sptlc2, Sptlc3, Steap1, Stoml3, Stpg1, Sult1e1, Tal1, Taok1, Tbc1d21, Tbxa2r, Tgm2, Thrb, Tmem26, Tmem82, Topaz1, Trdn, Trim58, Trpc4, Try5, Tyr, Ulbp1, Unc13a, Upp2, Ush1g,
Vsnl1, Wwc1, Zc3h12b, Zswim2

Gene set: Expression In Blood Of Patients With Total Motor Score Great Than 60 Vs 0-20 GSE51799
Study: GSE51799
